Hydroflumethiazide
Homo sapiens, Enrichr library LINCS L1000 Chem Pert Consensus Sigs

Set type: genes differentially expressed after treatment with a drug or compound
Resource: https://maayanlab.cloud/sigcom-lincs/#/Download

Up-regulated or higher (240):
ZWINT, PFKP, PRAME, RAPGEF5, SLC1A3, JPT1, SLCO2B1, TCERG1, DNAJA1, CELSR1, ACOT9, SLC2A5, GLUL, RCN2, AOC1, NCOA2, GGH, MUC16, DOK5, RBP1, S100A9, GPD1L, VSIG4, CD163, SELENBP1,
SCRIB, CHI3L1, TYMS, PENK, HEY1, FGL2, C1QA, TUBA4A, PAK1, SLC16A5, SGK1, KLK6, CBX1, C1QB, TCF12, CDH2, APOC1, KRT23, CHST11, S100A8, NELL1, HMGB2, MTDH, CX3CR1, NFE2,
CLNS1A, LPL, GLDC, SAT1, SORT1, CYBA, SPOP, LY6E, STARD13, HCK, AK4, SERPINA1, PRKCQ, MRPS16, SPP1, MAPK13, GAB2, CCNA1, FOLR1, SNX10, NES, CST7, GPM6B, LASP1, FZD1,
KIF20A, SATB2, DAAM2, KHDRBS3, HEATR1, DKK4, PTCH1, TRIB2, CFI, P4HA1, SELENOP, CYP4B1, ARMC8, IGFBP2, EGLN1, NME1, CXCL9, CSPG5, NSG1, CXCL10, MECOM, MFHAS1, DDX21, COL5A1, RNASE1,
CCNA2, HSPA2, KLK11, CHD7, RETN, IFITM1, MARCKS, CADM1, LYPD1, PNMA2, PFKFB3, NUP85, PRKDC, SCGB2A1, STMN1, GNA11, SLC39A4, CSRP1, PSRC1, SERPINF1, SLPI, PDZD2, SPRY4, WNK1, MSLN,
LEF1, HNRNPA2B1, PLK1, BOP1, YWHAH, MALL, ALG8, RPS4Y1, CLEC11A, ANOS1, SPON1, NDC1, OLFML3, PTDSS1, FCGBP, STUM, ZC3HAV1, GBP1, TMEM176B, AIF1, BAZ1A, CAPN1, SNRPD1, TTR, CD14,
FPR1, HSPE1, WWC3, ALOX5AP, WT1, PCLAF, LMO2, SUV39H1, SLC30A1, LAPTM4B, CELSR2, COL18A1, LOX, TSC22D1, AGO2, FCER1G, MAFB, KLK7, DEFB1, C4BPA, PODXL, ANKS1A, SMC4, RAI2, HSPA12A,
CD320, XK, ST6GAL1, ITGB2, CCL4, PRPS2, EPHB2, PSMD10, PSTPIP2, ZNF395, RNF43, AQP3, STAT3, ZNF512B, XPO7, CTSB, RFC5, TPGS2, NINJ2, CLU, ALOX5, PUF60, S100A7, PLAGL2, PRSS21,
C3, FZD10, ACSL5, KLHL23, TSPAN7, CCNB2, RGCC, C2, LRIG1, SPRY1, TCTA, TYROBP, SERPINH1, SERPING1, MRPL12, ALDH3B2, DUSP2, KRT5, UBR5, SLC26A2, LRP8, BMP4, SRPK1, TRAP1, MEIS1,
PLAT, MCM4, RGS4, HLA-DQB1, CTSG, CA12, BIK, NUSAP1, TRIM24, TMT1A, EMP2, PLBD1, CHORDC1, PCDH7, PTK2

Down-regulated or lower (245):
ID1, GREM1, MMP3, ALDH9A1, RNF128, NUCB1, LIMA1, KRT8, AKR1B10, NPR3, METRN, KRT19, GULP1, CD1E, CXCL3, GPR87, HLA-B, RIOK3, FBP1, HLA-F, CYP1B1, MAP3K7CL, OAZ1, CD40, ATP10D,
IFI6, MCOLN1, SCGB2A2, CD59, MX1, NAPA, QPCT, TPK1, CCL5, CDKN1A, KRT18, DUOX2, CDC25B, FABP4, HLA-DQA1, PAN2, CCNG2, SORBS2, RCBTB2, IL32, RADX, TMEM255A, ERCC1, CCR7, DLD,
YPEL5, VRK3, SLC12A2, CIB1, SERPINB5, HOMER3, TAGLN2, DUSP5, NECTIN2, TBC1D15, COG5, ARFGAP3, ADAT1, TSPAN13, GUK1, ADH1B, TMBIM6, SHC1, SH3YL1, ADPRM, PFDN5, TSHR, C2CD2, KYNU, FHL1,
TNFRSF21, CHRDL1, VPS37B, RHOD, PSMB8, VAT1, TRIB3, IARS2, ISCU, HYOU1, ANXA10, HOPX, MAGED1, ANXA4, CXCL1, CALCRL, RCBTB1, CRYBG1, NEDD9, CTSE, NUPR1, ARHGAP29, TUBB2A, ZNF91, SSBP2,
GSTT1, ARMCX1, PHYH, THBS2, AP2M1, AP1S1, CES2, SPINK1, BLNK, RBP4, TFF1, S100A10, CCN1, CXCL5, BRINP3, COPA, LGALS4, ADGRL4, ADO, PPP1R3C, LPXN, HSD17B2, EEF1A2, CEACAM5, CDCA4,
ZMAT3, MMP1, SPINT2, CASP10, CAV2, SDC4, RAC1, PRKACB, NQO2, WASHC4, PRDX2, SLC25A1, PDK4, UBE2M, BEX3, CXCL2, ISG20, CDKN2A, PDE4DIP, VNN1, WDR45, SLC6A8, FSTL1, CCDC28A, ACKR3,
F5, TM4SF4, GDF15, DCLK1, TFPI, PNKP, CXCL8, LPAR6, TUFT1, RAB29, HLA-C, NAGK, ZNF432, PLA2G2A, MRPS2, DYNLT1, RHOC, BAX, ZHX2, DGKA, PLPP3, G6PD, SH3BGRL3, TMEM63A, CD52,
PIN1, HLA-A, SLC2A10, RETREG1, ADRB2, PXDC1, PLSCR3, AMIGO2, XYLT1, ATF3, EIF5A, NPEPL1, CREB1, RAB25, IKZF1, AGR2, ATP6V0D1, GPX4, ARL14, AKR1C2, TNIP1, APH1A, MME, DSP, DAP,
ATP5F1B, PCBP2, AKR1C1, VEGFC, PCSK1N, PAPSS2, APOLD1, SELL, DLST, NEBL, TARP, HPGD, MEOX1, BMP2, CXCL6, RELB, COL14A1, AP2S1, GNB2, MGP, PPARG, MSMB, TXNIP, FAM111A, MLF2,
LSR, INHBA, CYFIP2, PLAC8, MB, DCTN2, LDOC1, AOX1, EIF4EBP1, SPATA7, HEBP2, DSTN, ATP6V1D, SERPINB2, TFF3, TRPM4, UPP1, KCNJ16, MMP7, S100P
